Organism: Homo sapiens
Source: Enrichr library HDSigDB Human 2021
Set type: gene signatures collected for Huntington's disease research
Resource: https://www.hdinhd.org/

Genes (120):
HIF3A, ITGA11, DMRT2, CPB2, FBXO7, NFATC1, PTP4A1, SHF, KRT7, SPPL2C, YWHAG, MIR9-2HG, RANBP3L, LIN54, ASCC2, BAG3, MBL1P, ITGA7, CNTFR, CDK6, RAP2A, SPIDR, TXNL4A, KCNIP3, NIM1K,
PCNX4, TOGARAM2, SH3RF1, NTRK3, NEBL, PROX1, DTNB, TNFRSF1B, ACSBG1, NLGN1, LINC02210-CRHR1, VSIR, PTMA, ADAMTS10, CNTN2, CRHR1, DTX1, NRP2, KLHL6, VWF, ZBTB16, TNFRSF21, HIVEP2, CDC42EP4, SDK2,
COL27A1, SEPTIN9, GNG7, ADCYAP1R1, RPS9, TNS1, IRAG1, BMI1, GLCCI1, COMMD3-BMI1, NLGN4Y, LAMC3, NPTX2, ZNF382, PRRC2C, ACOT11, CPSF4L, HNRNPA3, KLHDC8B, SEMA4B, NLGN4X, TMPO, RASL12, OTUD7A, VAC14,
NUDCD2, POU3F3, BACE1, CAMK2G, PKD1L1, FBLN1, SMYD2, SLC1A2, CLIC3, LPXN, FARP1, METRN, FKBP5, OCSTAMP, SOX11, NAA11, UBB, TNR, STMN4, KCNE2, SPOCK1, CCDC33, SLC44A3, EFNB2, RGMA,
SORCS2, SLC16A7, BCL11B, AQP1, PSAPL1, MT4, TNFRSF1A, PRODH, FAM107A, LRRTM3, ADCY2, CPSF7, ARRDC3, TAB1, NR4A3, PCBD1, GRIN2A, LRIG2, NMT1, ZBTB10

Set: Genes Associated With Changed H3K27ac Signals In HD Patients Vs Control PMID30811995
Study: PMID:30811995
